Gene list: GSE70499_4_v_7_bmal1_mouse
Species: Mus musculus (genes given as human orthologs)
Database: Harmonizome dataset RummaGEO Gene Perturbation Signatures
Description: wt strain/background c57bl/6 /variation sex female age weeks weight gram cage number liver sample collection time vs ko strain/background c57bl/6 /variation bmal1 sex female age weeks weight gram cage number liver sample collection time (RummaGEO, )
Study: GSE70499
Link: https://rummageo.com/term-search?q=GSE70499
Set type: gene perturbation
Association: gene-gene perturbation associations by differential expression of genes across RNA-seq samples from NCBI GEO
Measurement: gene expression by RNA-seq

Increased expression (188):
ACTC1, PNKD, PPARD, PROM1, SELENOH, CNP, ENTREP2, PHOSPHO1, TMPRSS7, TECPR2, LARGE2, GCKR, ZBTB7C, WDR91, AGXT, NPTX1, CDX4, SRCIN1, HEBP2, NPAS2, MPO, FAM89A, BLCAP, HRK, GRK5,
ATP4A, OAT, TMC5, ARHGAP10, SMARCD1, OLIG1, CTSF, COL5A3, PDSS2, PRAG1, IGF2BP2, TMIE, TYMP, SDR39U1, MAP3K15, TOX2, GGA2, FNDC10, CNNM1, DNAJA4, CHRM3, LIMCH1, LMO4, SPINK5, TMEM218,
SLC22A3, RPA1, SCN4B, SCAMP5, TUBA8, CCNI, SRC, LDHA, ROBO1, MGAT5, SGSM2, STX1B, GRAMD1B, CEP85, JADE2, ZCWPW1, SBSN, PLA2G7, TTK, COL4A5, PRSS50, SGCZ, NDRG1, SPON2, RHPN1,
CBLN3, SPINK1, SEPTIN11, NPNT, FBXO44, CD81, CCN4, PROSER2, CTCFL, PDE7B, ZNF618, PLS1, TRMT9B, LOXL4, STK39, ENTPD6, CDKN1A, P2RY14, MMP9, ANO10, NAT10, SPRING1, RPL8, EVA1C, CIB2,
NEU3, TAFA5, SMAGP, PXMP4, LSM11, PROB1, LRTM1, LMO2, PDGFC, FBXO2, LPL, MTNR1A, GAS7, DUSP14, CAPN3, ARMC9, FUCA1, MAB21L3, CA5B, NR4A1, SLC20A2, SLC44A3, PPM1H, FAM110A, OCIAD2,
SERPINA7, MALRD1, ADAM11, MAD2L2, NTRK2, EPHX1, YBX3, SLC22A15, SRGAP3, NT5M, ITIH3, FEZ1, F2R, XRRA1, VSIG10, RAD54B, LRRC51, RPL14, NID2, CX3CR1, NCKAP5, MICAL2, DCTD, SLC1A4, SOX9,
ADGRF1, PGAM1, PARVA, C6orf118, CD9, SMO, SUGCT, PYROXD2, BEX4, PMM1, ATP11A, ADAMTS4, GRHPR, ASIC1, COPS6, SLC13A5, SLC13A3, DCDC2, CORIN, FAM222A, TOP1MT, CDK6, CA14, RNFT2, ELFN1,
MPPED2, TINAG, SLC49A4, MCM2, SMPD2, DNHD1, PPIL6, MRGPRE, ARL2BP, EPS8L2, ITIH5, ZNF839, TRPM6

Decreased expression (81):
TMPRSS4 MROH9 SSPN DCT INSIG1 PAPPA SMIM22 RANBP3L SMIM1 HSPB1 CDH19 ENHO NRP2 GLOD5 PRODH2 KIAA0319 TAFA2 ADGRG2 CA3 PERP SLC40A1 CDKL2 WFDC2 BLVRB TIPE3
TIAM2 STARD4 PPP1R1B SLC17A2 PROCA1 IL17RB TLCD2 HTRA4 MAP6 PTPRT ADRB3 SERPINE2 KCNK10 DMRT2 HAMP ANKS4B SYNE4 EIF4E3 ACVR2B LRRC23 PTGR1 DIO1 MTERF2 MYOM2 SAA4
BARX1 TIMP3 PCLO STC2 BHLHE41 SLC13A2 AGGF1 OLFML1 GPX7 NREP NTRK1 MME RPS13 LDAF1 LYPD6 VPREB3 S1PR5 CORO1A RASGRP2 SMYD1 ST3GAL6 KCNRG PGAP1 SLC10A2 KCNS3
MYCN CSMD3 COX7A1 SPSB4 MGP FLRT2
